Organism: Rattus norvegicus
Source: Enrichr library DrugMatrix
Set type: genes differentially expressed in rat or human cells and tissues after a compound
Resource: https://ntp.niehs.nih.gov/drugmatrix/

Up-regulated or higher (319):
Hnrnpk, Bri3, Skic8, Urod, Cisd1, Ccng1, Rpsa, Dynll2, Tfrc, Pon1, Dapk1, Higd1a, Ugp2, Aox1, Serping1, Ppp4r3a, Rbm3, Egln1, Enpep, Lipc, Acadl, Plg, Dnpep, Mtmr11, C13h1orf115,
Macrod1, Cuta, Gsr, Slc22a18, Sdhb, Mtus1, Mat2b, Ldhal1, Slc2a2, Hspb8, Rps17, Glb1, Zwint, Gabarap, Fcgrt, Itih4, Inhbe, Atp5f1c, Cyp2c6, Adh1c, Rras, Serpina10, Gjb1, Tcp1, RGD1564906,
Shmt2, Kmt2b, Slc19a1, Fam111a, Coa5, Pabir1, Slc40a1, Dhrs1, Acta2, Rufy1, Serpina3c, Elp2, Sult1e1, Ddx39a, Uqcrh, Echdc2, Rpl6, Fam120a, Cstb, Rps8, Ppp2ca, UGT1A6, Xpo1, Ptgr1, Urah,
Baat, Fbxo7, Ankrd13c, Afg3l2, Gspt1, Ahcy, Trnt1, Xylb, Eif4a1, Commd8, Man2c1, Sms, Sod1, Slc3a2, Gldc, Araf, Cd63, Mrps35, Creg1, Chpt1, Gsta2, Sqor, Fbxl5, Bckdhb, Plin3,
Psmd2, Hsd17b2, Prelid1, Epcam, Timcc, Ltv1, Cox5a, Ubl3, Cyp3a23-3a1, Fnbp4, Cyp2e1, Rfk, F10, Ibsp, Prph, Abhd17c, Glyatl2, Rbpms2, Perp, Yipf1, Apcs, Ccdc28a, Ftcd, Smad5, LOC100125365,
Psmb10, C1qbp, Ndufa3, Pole4, Mif, Comt, Eef1g, Timm23, Acaa2, Ostf1, Gclm, Stap2, Cideb, Nsmce1, Srd5a1, Hsd17b6, Pcbp1, Hmox1, Tmed10, Retsat, Akr1a1, Nqo1, Ptpn6, Vtn, Tle5,
Smox, Ints14, Rps11, Apoa2, Ppp2cb, Srxn1, Ccdc17, Dpp4, Cela1, Akr7a3, Stip1, Ephx1, Adprs, Pacc1, Rpl32, Pgrmc1, Acta1, Cyp4f6, Mrpl43, Cr1l, Ugt2b15, Abcc2, Gpm6a, Cyp51, Nr0b2,
Churc1, HSD3B, Slpi, Gstt3, Fabp1, Pttg1ip, Odc1, Man2a1, Tmem176a, Adi1, Dnase2b, Cdo1, Pgam1, Rmi1, Vegfa, RGD1561181, Itih3, Map2k5, C1s, Ppif, Stmp1, Vdac3, Ciapin1, Rps10, Rarres2,
Psme1, Cfi, Cdc50a, Ndufb8, Slc39a4, Rps7-ps20, Mtmr6, Btbd2, Prodh2, Mrpl28, Jun, Clu, Chd7, Tmem50a, Osbpl9, Serpina3m, Osgin1, Vps51, Cdv3l1, Eif4e2, Dnaja2, Selenop, Asgr1, Papss2, Popdc2,
Gchfr, Nsun2, Cnn2, Egln3, Nipsnap3a, Kank1, Azgp1, Stk38, Adtrp, Rpl12, Hspa8, Ugdh, Ndel1, Purb, Atp5mc1, Rheb, Akr1c14, Pah, Stard10, Srsf5, Rps5, Slc22a1, Atp5mc2, Nifk, Clta,
Gstm1, Gsta3, Scp2, Cyp2a2, Insig2, Sec11a, Emc3, Itpa, Psmc1, Gclc, Atp5pb, Hmga2, Tacr1, Dus1l, Ctsl, Acaa1b, Psmb4, Optn, Use1, Fez2, Bach1, Swi5, Mag, Sar1b, Smim14, Jagn1,
Hrg, Cxcl11, Cyp3a18, Lamtor1, Etf1, Pnp, Nr1h4, Upb1, Rpl35a, Ddx50, Trpm7, Abcb11, Atp6ap2, Psma2, Acot13, Cox18, Rbis, Txn1, Agt, Ufsp2, Cox7b, Rnase4, Slc6a18, Ubr7, Khk,
Cln8, Itm2c, Ndufs2, Cyp1a2, Reep6, Ang, Ndufb11, Nme2, Armc5, Fam216a, Gc, Cd302, Skap2, Ssr2, Mgat1, Auh, Ube2z, Asgr2

Down-regulated or lower (281):
A2m Acads Acsl1 Acsl4 Adam15 Adm Adora3 Ak3 Akt1 Alb Alcam Ammecr1l Anp32a Anxa1 Apoa1 Apoc1 Apoe Arfgef1 Arhgef7 Armc10 Atp5f1d Avpr1a Babam2 Bag3 Baz1b
Bcap31 Bex3 Bmp1 Brox Bsg Btf3 Bzw1 C1h11orf98 Ca3 Calm3 Carhsp1 Ccl2 Ccn2 Cd44 Cd47 Cdc42 Cdh1 Cdh17 Cdipt Cebpd Cfl1 Chmp6 Ckap5 Cnot8 Cnpy3
Col4a1 Commd6 Copz1 Coq4 Cp Cpb2 Cpd Cpne3 Creld2 Csde1 Ctf1 Ctsf Cul3 Cxcl1 Cycs Cyp2c22 Dcakd Dclre1a Ddi2 Ddx6 Dis3l Dlc1 Dstn Dync1i2 Dync1li2
Dynll1 Ebpl Egfr Eif3a Eif5b-ps1 Enpp1 Erp29 Fads1 Fads3 Fat1 Fetub Fhl2 Flna Fth1 Gadd45a Gars1 Gfer Glod5 Glul Gnb1 Gpnmb Grhpr Grn Grpel1 Gstp1
Guk1 Havcr1 Hexa Hmgn1 Hmgn3 Hnrnpa1 Hp Hprt1 Hspa5 Hspe1 Htra1 Iftap Il15 Ilk Klc1 Kmt5a Kmt5c Lamp1 Lamtor2 Ldha Lgals3 Lgals3bp Lman1 LOC100910973 LOC685548
Lrrc42 Lsr Lurap1l Lypla2 Macir Macroh2a1 Magt1 Mapk6 Marcksl1 Mbd3 Mfge8 Mfn2 Mgmt Mgst1 Micos10 Minpp1 Mmp11 Mpc1 Mrpl17 Mrpl53 Mrps12 Msmo1 Mterf4 Myadm Myh9
Nap1l4 Ndufa5 Nedd4 Nedd8 Nek9 Cbfb Ninj1 Nme1 Npc2 Npm1 Nsmaf Nudt21 Orai1 Orm1 Palm2akap2 Pawr Pdia3 Pdia4 Pdlim1 Pdlim5 Pecr Pfdn1 Phb2 Pi4ka Pkp2
Plaat3 Plat Plbd2 Plcg1 Plk2 Plpp2 Poglut1 Poll Polr3a Prkci Psma4 Psma5 Psmb3 Psmd4 Ptprj Rab11b Rab11fip5 Rack1 Rbbp7 Rbm10 Rbp1 RGD1309362 RGD1565157 Rhoc Rnasek
Rnf10 Rnls Rpl10 Rpl10a Rpl23 Rpl39 Rps15 Rps19 Rps20 Rps3a Rps6 Rrp7a Rsad2 Runx1 S100a16 Sc5d Sdcbp Sdhd Sec11c Selenow Serpina3n Serpinb9 Sertad2 Slc25a3 Slc35e3
Slc38a4 Slc4a4 Smpd1 Snn Snrnp27 Snrpb Snrpel1 Snw1 Snx3 Sorbs2 Sox4 Sparc Spp2 Srm Srsf11 Stat3 Stmn1 Stt3b Sub1 Suclg1 Tagln Tagln2 Tbca Tes Tgm2
Timm8a1 Tjp1 Tm4sf4 Tmbim6 Tmem222 Tmod3 Tmpo Tpp1 Tpt1 Trim28 Triobp Tsc22d1 Tsc22d4 Ttc1 Tubb4b Tubb5 Txndc12 Ube2g2 Ube2j2 Ube2l6 Ube2r2 Ubqln1 Vdac2 Vmp1 Vps25
Vps29 Wfdc2 Ywhah Zbtb7a Zfx Znrf1

Gene list: Antimycin A-0.03 uM in DMSO-Rat-Primary rat hepatocytes-1d
